Organism: Homo sapiens
Source: Enrichr library Sciplex Drug Perturbation Signatures 2025
Set type: genes differentially expressed after treatment with a drug or compound
Resource: https://jaspar.elixir.no/

Up-regulated or higher (499):
ABCC3, ABL2, ACAP2, ACO1, ACTN4, ACYP2, ADAM15, ADRM1, AHCYL1, AK1, AKR1A1, AKR1C2, ALCAM, ALG8, ANK3, ARB2A, ARHGAP35, ARID5B, ARIH1, ARRB1, ASF1B, ATAD2, ATP13A3, ATP1A4, ATP2A2,
ATP5F1E, ATP6V0D1, ATP6V1H, ATXN1, ATXN7L1, BABAM2, BAG3, BANP, BASP1, BAZ2A, BCAS1, BCAS2, BCAT2, BCL2L13, BFAR, BICRAL, BOD1L1, BRD10, BRIP1, BRWD1, BSG, BTN3A3, C5AR2, CABIN1, CADM1,
CANX, CARMIL1, CCND1, CCNI, CCT3, CD24, CD59, CD81, CDYL2, CENPB, CENPI, CENPP, CGGBP1, CHCHD2, CHD4, CHMP4B, CHST15, CLDN3, CLDN4, CLIP1, CLOCK, CLTC, CLU, CMBL, COX4I1,
COX5A, COX5B, CPNE3, CPSF3, CRABP2, CSE1L, CST3, CTDSPL2, CTSD, CUTA, CYB5R4, CYBA, CYP1B1, DCTN3, DCTN4, DENND4C, DENND6A, DFFA, DHCR7, DIAPH1, DIDO1, DIP2A, DIPK2A, DMGDH, DMWD,
DNAJC6, DOCK5, DROSHA, DSG2, DSTN, ECPAS, EDA, EEF1A2, EEF2, EFCAB14, EFL1, EIF2B3, EIF4G3, EIF5AL1, ELF2, ELOB, EMCN, EMP2, ENO1, ENOSF1, EP400, EPB41, EPCAM, EPHA4, EPHX1,
EPN1, ERBB3, ERCC6L2, ERGIC3, ESRP1, EXOC3, EXOSC10, EYA3, FANCC, FARS2, FBXO42, FIGN, FKBP1A, FKBP8, FLNA, FNDC3B, FNIP1, FOXP4, FOXRED2, FRK, FTH1, FTL, FUT8, GALNT10, GALNT15,
GALNT6, GAN, GAPDH, GARRE1, GCLC, GFOD2, GINM1, GOLM2, GPD2, GPR107, GRHL2, GRINA, GRN, GSK3B, GTF2IRD1, H3-3B, HACD2, HACD3, HEATR6, HELLS, HERC4, HIF1A, HINT3, HM13, HMGB1,
HMGCR, HMOX2, HNRNPAB, HNRNPK, HNRNPU, HOMER1, HOMER2, HPS1, HSPA8, HSPA9, HTATIP2, HUWE1, IER3, IFITM2, IGBP1, IGF2R, IGFBP5, IMMP2L, INF2, INPP4B, INTS6, IQANK1, IQCB1, IRS1, ITGB4,
ITGB5, ITM2B, ITPK1, ITPRID2, ITSN1, JAK2, KANSL1, KAT6B, KIF13A, KIF5B, KPNA1, KPNA6, KRT19, KRT8, LAMC1, LAMP2, LARP4B, LDLRAD3, LLGL2, LMBR1, LOC112694756, LRRC58, LTBP1, MACO1, MAGED1,
MAGOHB, MALRD1, MAP3K20, MAP3K5, MAP7D3, MARK4, MBOAT7, MBTPS1, MCM4, MCM9, MDN1, MED12, MED13, MED29, MELK, METTL2A, MFSD12, MGP, MGST1, MGST3, MIB1, MMAB, MMP24OS, MMS19, MMS22L,
MOK, MRPL13, MRPL57, MRPL9, MRTFB, MYH14, MYL6, MYO1D, MYO5A, MYO9B, MYOF, N4BP2L2, NAA20, NAV3, NBEAL1, NCAM2, NDFIP1, NDUFA12, NDUFB4, NDUFS8, NDUFV3, NEBL, NOP53, NPC1, NPM1,
NPNT, NQO1, NR6A1, NRCAM, NSD2, NUCB2, NUP133, NVL, ORC3, OSGIN2, OXA1L, PA2G4, PAF1, PALS1, PAPSS2, PARD3, PARP4, PCDH9, PCDHB16, PCED1B, PCNX2, PDE7A, PGR, PGRMC1, PHGDH,
PHIP, PI4KA, PKM, PKN2, PLCB4, PLEKHA5, PLEKHA6, PLEKHA7, PMEPA1, POLDIP3, POLE, POLK, POTEF, PPDPF, PPP1CA, PPP1CB, PPP1R21, PPP2R5E, PPP4R3B, PPP6R1, PRDX1, PRKAR1B, PRKCSH, PSMA1, PSMD1,
PSMD13, PTGES2, PTGR1, PTMS, PTPRF, PTPRG, PTPRK, PTRH2, PXMP2, RAB25, RABEP2, RABGAP1L, RACK1, RAD18, RAD51B, RAPGEF5, RAPH1, RBBP8, RDX, RECQL5, REEP3, RERE, RFX1, RHOBTB3, RMND1,
RNF114, RNF213, RNF24, RPL10A, RPL11, RPL12, RPL13A, RPL15, RPL18, RPL18A, RPL19, RPL28, RPL29, RPL30, RPL31, RPL34, RPL35A, RPL37, RPL4, RPL7A, RPLP0, RPLP1, RPS11, RPS14, RPS17,
RPS2, RPS20, RPS21, RPS27, RPS28, RPS29, RPS5, RPS8, RRP36, RSL1D1, RSRP1, RSU1, RTN3, SANBR, SCRN1, SDCCAG8, SEC11A, SEMA3C, SERPINA3, SEZ6L2, SF3B1, SF3B2, SGCG, SGMS1, SH3BP5,
SIN3A, SLC1A5, SLC24A3, SLC25A29, SLC30A5, SLC30A9, SLC33A1, SLC7A11, SLC9A1, SLCO3A1, SMUG1, SMYD3, SNF8, SNX29, SOD1, SP3, SPATA20, SPG21, SPINT2, SPPL2A, SPTBN1, SPTSSB, SQLE, SQSTM1, SRGAP1,
SRPRB, SSH2, STAG2, STK17B, STMN1, STON2, STT3B, SYNCRIP, SYNE2, SYNJ2, TAF15, TALDO1, TASOR2, TENT5A, TFF1, TGOLN2, THOC7, TKT, TM7SF2, TMBIM6, TMEM131, TMEM160, TMEM178B, TMEM205, TMSB10,
TNPO3, TOM1L1, TOMM70, TOP6BL, TP53, TPD52L1, TPI1, TPT1, TRAFD1, TRIM37, TRPM7, TUBB, TUG1, TXNRD1, TYW1B, UBA1, UBA52, UBC, UBE2E2, UBL4A, UBR4, UBTF, ULK2, UNC45A, UNK,
USP12, USP32, UTP14C, VDAC3, VEZT, VPS13B, VPS45, VPS53, WDR20, WDR6, WWC3, XPNPEP3, XRCC5, YIF1B, YIPF4, YWHAB, ZC3HAV1, ZFYVE9, ZMYM5, ZNF101, ZNF280C, ZNF292, ZNF782, ZYG11B

Down-regulated or lower (498):
ABCA5, ABHD3, ABL1, ACTN1, ADAM10, ADAMTS19, ADCY1, ADCY9, ADD1, ADGRV1, ADIPOR2, ADPGK, AFF1, AFF4, AGR2, AHCYL2, AKAP10, AKAP11, AKAP9, AMZ1, ANAPC11, ANAPC16, ANLN, AP1G1, APBB2,
APPBP2, ARHGAP10, ARHGAP21, ARHGAP24, ARHGAP32, ARHGEF12, ARID1B, ARID2, ARL15, ARPC5, ARSD, ARTN, ASCC1, ASH1L, ASPM, ATF6, ATG5, ATP1B3, ATP2B1, ATP5MC1, ATP6AP1, ATP6V1G1, ATRNL1, ATRX, ATXN2,
AUTS2, BARD1, BCAS3, BCAS4, BDP1, BIRC6, BMP7, BPTF, BRAF, BRCA1, BRPF3, BTBD9, BTF3L4, CACNA1C, CACNG4, CAMK1D, CAMTA1, CBFA2T2, CCAR1, CCDC149, CCDC85C, CCDC91, CCNT1, CCSER1, CD55,
CD99L2, CDC37, CDC42BPB, CDH18, CDK13, CDK7, CELF1, CENPE, CENPF, CEP350, CERS2, CHD8, CHLSN, CLASP1, CLTB, CNKSR3, COIL, CPA6, CSDE1, CSNK1A1, CUX1, CXXC5, DAAM1, DBF4, DCAF10,
DCAF7, DCDC2, DCP2, DDHD1, DDX56, DDX6, DEK, DENND1B, DHTKD1, DHX36, DIAPH2, DICER1, DIP2C, DLC1, DLG5, DMXL1, DNAJB6, DNAJC10, DNAJC15, DNAJC2, DNPEP, DPM2, DSCAM, DSPP, DTWD2,
DYRK1A, EBPL, EEA1, EIF4G1, ELK4, ELP2, EPC1, ERBB4, ERBIN, ERGIC1, ESR1, ETF1, EVL, EXOC2, EXOC4, FAM193B, FANCA, FKBP3, FMN1, FOXJ3, FOXK2, FOXO3, FOXP1, GALC, GATA3,
GCN1, GFRA1, GGA2, GLCCI1, GLG1, GMPS, GNA14, GNAI2, GNAQ, GNAS, GNGT1, GOLGA4, GOLGB1, GPATCH8, GPBP1, GPHN, GPR137C, GPR157, GPRC5A, GREB1L, GTF2I, GUSB, H2AX, HDAC8, HDGF,
HDLBP, HECTD1, HELZ, HERPUD2, HIPK2, HIPK3, HIVEP3, HNRNPA1, HNRNPC, HSP90B1, HSPA5, HSPB1, IARS1, IFI27, IFI6, IGF1R, INSR, INVS, IPO11, IPO7, ISG15, ITPR2, IVD, JAK1, JARID2,
KAZN, KCMF1, KDM5A, KDM5B, KDM6A, KDM7A, KIAA0319L, KIF1B, KIF21A, KLHL8, KMT2A, KMT2C, KPNB1, KRIT1, KRT80, KSR2, KYNU, LARGE1, LARP1, LDLR, LETMD1, LITAF, LMX1B, LONRF2, LOXL2,
LRBA, LRP1B, LUC7L, LUC7L3, LYPLA1, MACF1, MACROD1, MAPKAPK2, MARK3, MAU2, MAVS, MAZ, MBD5, MCU, MED13L, MEF2A, MGME1, MIS18BP1, MKI67, MLLT3, MMP16, MPDU1, MPHOSPH8, MPP2, MREG,
MSI2, MTDH, MTOR, N4BP3, NAP1L1, NBAS, NBEA, NCOA3, NCOR1, NCOR2, NDUFAF6, NEDD9, NEK7, NFATC2, NFATC3, NFE2L1, NFIB, NHP2, NIPBL, NMD3, NOL4L, NOP58, NOTCH2, NPAS3, NPEPPS,
NR2F2, NRIP1, NSA2, NSD3, NSUN2, NTN1, ODR4, OSBPL9, PABPC1, PAN3, PARD6B, PBRM1, PBX1, PBX3, PCBD2, PCLO, PCNX4, PDIA3, PDS5A, PDSS2, PER2, PERP, PFDN4, PGCKA1, PGRMC2,
PHC3, PHPT1, PIAS3, PIEZO1, PIGX, PIK3R1, PIP4K2A, PKIB, PKP4, PLXDC2, POLR2A, PPIG, PPM1D, PPP1R12B, PRKCA, PRKCE, PRKDC, PRKRIP1, PRPF40A, PSMD14, PSMD4, PTBP3, PTGES3, PTK2, PTMA,
PTPN1, PTPRA, PUM2, R3HDM1, R3HDM2, RAB11FIP1, RAB21, RAB30, RAB31, RABGAP1, RALGPS1, RANBP17, RANBP9, RBBP6, RBM15, RBM17, RBM33, RBM39, RBM6, RBPMS, RC3H1, RC3H2, REEP5, RFWD3, RGS12,
RHOA, RMND5B, RNASE12, RNF130, RNF150, RNF216, RNGTT, RPL35, RPL38, RPL7, RPL8, RPS19, RPS6, RPS6KB1, RPSA, RUFY1, SAPCD2, SCAF11, SCAF4, SDK1, SEC23A, SENP5, SENP6, SEPTIN9, SETD2,
SETX, SH3D19, SHARPIN, SHROOM3, SIPA1L2, SLC16A7, SLC25A21, SLC35B1, SLC38A1, SLC38A9, SLC39A11, SLC39A6, SLC6A4, SLC7A2, SLMAP, SMARCA5, SMARCC1, SMG1, SMIM44, SMURF1, SND1, SOS2, SPAG9, SPATS2L, SPG7,
SPIRE2, SREBF2, ST8SIA6, STIP1, STK24, STK38, STX12, STX16, SUCO, SUGP2, SULF2, SUMF1, SYCP2, SYTL2, TAF1, TANC2, TBC1D5, TBC1D9, TBK1, TBL1X, TBL1XR1, TEAD1, TENM3, TEX14, TFDP2,
TFF3, TGFB2, THOC2, THSD4, TIAM1, TMCC1, TMED8, TMEM117, TMEM164, TMEM245, TMEM64, TMF1, TMPO, TMSB4X, TMTC2, TNKS, TOB1, TOM1L2, TOP1, TOP2A, TOP2B, TPD52, TPM3, TPM4, TPX2,
TRIM33, TRPS1, TSC22D2, TSPAN13, TTF2, TUBB4B, TUBD1, UBE2D2, UBE2E1, UBE2R2, UBE2Z, UBL3, UBR2, UBXN4, UGDH, UIMC1, USP3, USP34, USP7, VMP1, WASHC5, WDFY3, WSB1, WWC1, WWOX,
WWP1, XPR1, XRN1, YWHAZ, ZBTB4, ZC3H14, ZCCHC10, ZDHHC17, ZER1, ZFHX3, ZFP36L2, ZFR, ZG16B, ZMYM2, ZMYND11, ZNF217, ZNF346, ZNF397, ZNF562, ZNF609, ZNF654, ZNF804B, ZNRF1

Gene list: MCF7 INIPARIB 10UM 24H
